# SEC63

Organism: Homo sapiens
Source: Harmonizome dataset CM4AI KOLF21J CRISPRi Gene Perturbation Atlas
Set type: gene perturbation
Association: gene-gene perturbation associations by differential expression of gene A following perturbation of gene B
Measurement: gene expression by RNA-seq

SEC63 homolog (S. cerevisiae). The Sec61 complex is the central component of the protein translocation apparatus of the endoplasmic reticulum (ER) membrane. The protein encoded by this gene and SEC62 protein are found to be associated with ribosome-free SEC61 complex. It is speculated that Sec61-Sec62-Sec63 may perform post-translational protein translocation into the ER. The Sec61-Sec62-Sec63 complex might also perform the backward transport of ER proteins that are subject to the ubiquitin-proteasome-dependent degradation pathway. The encoded protein is an integral membrane protein located in the rough ER. [provided by RefSeq, Jul 2008] (NCBI Entrez Gene Database, 11231)

Increased expression (456):
SIX3, VPS37D, ADAM32, LYG2, C4orf33, BTNL9, NOX4, NRL, SLC26A5, CALB2, BAIAP2, ACP2, HAPLN1, DNASE1L1, SCN7A, PLIN5, GSTM2, IL17RC, OTX1, AMPD2, FGF17, ABI3BP, RAB26, KIAA0319, CA3,
CA4, ALDH1L1, NGFR, CYP46A1, CASS4, IL17RD, VAX1, ZNF512B, POU2F3, DISP3, PRDM6, CALCOCO1, HTRA3, TMEM269, ADAP2, GRIN3B, GABRA4, FAM86B1, NECAP1, SIRT2, ZNF180, MEIKIN, ARHGEF15, FGFR3, TBC1D8B,
INSYN2B, JHY, TUBB8B, MOGAT1, AADACL3, LRRC52, PPP2R5B, VSIR, WASHC2A, NIBAN3, TMEM198, PAX7, SLC22A13, TTN, CSMD3, GPRASP3, ETFBKMT, COL16A1, FHIP2A, LILRB3, MUSK, LOC124903233, MUC20, STOML1, FGF8,
CYSRT1, NABP1, NOXRED1, NR2F1, CYGB, CSP2, ASTE1, GHRH, IRX3, PNMA6F, ICAM4, NLRP7, GALNT9, FOXG1, FGF4, SGCZ, NPB, HYPK, MMP26, ADH4, BMP5, PTCHD4, SPHK1, ASNS, RTP1,
DRC3, SLC22A9, SLC22A4, TENM3, SEMA6A, ZNF804A, ATAD3C, RP1, NME8, CDKL4, KCNAB1, ZNF578, ZNF572, S1PR1, STYK1, ARMC5, CXCL16, TMEM233, CBLN1, COL6A3, THPO, AMBP, GTF2IRD2, ZNF845, SPMIP1,
TLR2, PLEKHA7, CSAG3, BEST2, BEST3, NOXA1, GPR83, LRRC71, GPR139, DNAL4, SAMD11, ALKBH6, CNTFR, MROH5, CCDC121, TBX6, SNCA, IAPP, IQUB, ABCC2, SPAM1, CNNM1, PTGES, SOHLH1, SYBU,
SNX9, DGAT2L6, PKP3, DPEP1, RUNDC3B, CASP7, ECEL1, SPESP1, ZBTB42, PNMA8B, SDR9C7, LDB3, SIM1, INHBE, SELPLG, NR3C1, FMO2, EQTN, ADAMTS5, NPR1, AKAP14, KRT80, DUSP1, RXFP2, LIPH,
ADGRE3, SIK1, ADCK5, VSTM2L, GH2, FBXO43, CST1, DACT3, SCX, MAN2A2, PRRX1, FBXL22, IFI16, RIBC2, ZNF658, MSMP, DCDC2B, TSPAN16, ANKS4B, SLC30A10, SLITRK1, C11orf91, GRK1, WIF1, SCN3A,
CDRT4, OCA2, PRAM1, SCUBE2, OR3A3, GABRQ, FEZF2, LRRC43, LRRC45, MANSC1, SV2B, FOXP2, CEL, BEAN1, CMTM1, SMKR1, PRSS53, MR1, PLAC1, ELANE, ILDR2, DLX5, CSPG5, PLEKHF1, USP35,
MT1M, TBXA2R, CCNO, SLC17A7, CEND1, MAPK8IP2, GRAP2, FES, CACNA2D4, PRAP1, TRPM8, RGPD5, C19orf44, MB, KCTD21, MMP19, LPAR6, CLEC4G, GREM2, TGM1, MLKL, FRMPD2, FRMPD4, ATAD2, ZNF536,
ARHGAP40, ZNF416, LCP1, WFDC10B, UFSP1, OLFML1, TMEM61, SEC14L4, LCN2, PCSK2, TAT, SDR42E1, ADM5, WNT2, RASGRP4, DPRX, TESK1, CMC1, EDNRB, MXI1, SCUBE1, MAP1LC3A, DLK1, KCNK10, AIFM2,
ZNF846, HAUS3, B9D2, KPNA7, ACVR1C, ARL10, MTERF2, HOMEZ, NAGA, CYP4Z1, AFF1, SLC20A2, FNDC3B, MPHOSPH9, ACCS, TCF19, ABL1, CYRIB, SIX6, BAZ2B, TRIO, PLEKHM3, MECOM, TMSB4X, MRTFB,
FLVCR1, PLEKHG1, ZNF33A, FAM199X, PHACTR2, ZRANB3, MACF1, E2F1, ABTB3, SERPINE2, NKAP, CHODL, WDR19, PCMTD2, PCDH11X, FGFR2, KLHL15, ZEB2, GRID2IP, SHROOM4, PTDSS1, ALDH3A2, GREB1L, DENND5B, NDUFS7,
CENPQ, PPP1R3B, TMEM260, LRRN1, CNTNAP3, BRD4, ADK, EPHA7, NUBP1, ACAD11, PDS5B, PRDM4, PARP16, SMOC1, ACTR10, RRP36, CLMN, KLHL10, RAPGEF3, FOXP4, IGSF22, GARIN1B, SMIM10L2A, SLC36A4, ATF1,
ANKRD44, CNTNAP2, PRSS3, PNCK, ZNF671, FOXP1, SERPINA10, NDST4, WFIKKN1, QPCTL, TMEM107, TMEM220, DUSP4, VIPR2, CTNNAL1, CDH11, POM121C, STEAP2, NARF, TMEM161B, NLGN1, TCN2, FBN2, RPRD2, MED13L,
STAT5B, CHML, CLCN3, LRRC14, C12orf42, BCDIN3D, ADAMTS9, ADIRF, DIO1, TEPSIN, PITPNM2, AMOT, LRRC66, TSSK6, BORCS6, NPIPB15, PLPP1, RAB38, PPFIBP1, GPC3, ADGRL2, TENT5C, LGALS9, CUBN, MATCAP2,
SERPINF1, LOC107985101, C6orf47, GTPBP2, FBXO24, TSPAN17, HDAC11, IBA57, VWF, KREMEN2, CCDC40, TM6SF2, ZNF766, AUTS2, PMEL, FBH1, ATG4B, PFDN1, RDH13, TNC, GJA1, MTDH, RILPL1, NSUN5, LOC124906010,
PSORS1C1, MORC2, RSBN1L, LONP2, ZMAT3, ABHD12B, HM13, FAM53A, PTH2, PLEKHA5, ZC3H14, SSTR2, TGFB1, ZNF66, CYP1B1, ANKRD17, RPS29, DPP10, CD63, SOD2, PRTG, PIP5K1B, SEC14L1, MGAT1, TLE4,
DPYSL3, HIVEP2, THAP8, ADAM17, SERINC5, USP40

Decreased expression (237):
RRP12, PANX1, HEATR3, DRC9, PRPSAP1, FAM131B, NEIL2, ZNF548, CA5B, NUDT5, NDOR1, SGCD, ZNF33B, NUDT6, FDFT1, SYNDIG1L, TMCO4, CKS1B, TMEM53, CENPVL3, TAOK2, MARCHF9, ZFYVE28, TFAP2C, DNAJC7,
IRAK4, COX5A, SPRED3, ABCB10, PPIC, ARFIP2, IRF1, LNPEP, ZNF775, ILF3, HNRNPDL, PRX, MICOS10, EIF4E2, RCC1, DNPH1, GDI1, RTL4, RPS26, TRAK2, EGLN1, DIDO1, GRAMD4, CCT8, EIF1AX,
METAP1, MED28, PLAUR, LYRM4, SF3B6, GDI2, PAPOLA, NEK6, PRMT9, YWHAH, LAMTOR2, EID2, ANK3, PSME2, MYL12A, PNRC2, IVNS1ABP, RSPO4, P4HTM, ESPN, GIPC2, POU5F1, DCAF15, SRI, UBE2V2,
PAICS, CUX2, KCNJ6, C8orf34, VCPKMT, SENP8, SEC63, DFFA, ZBTB22, TNFSF11, H2BC18, OXTR, C7orf25, CADM3, UCKL1, PNMA8A, SPACA9, GCC1, METTL27, WASHC1, CASP10, FOXI3, SLC12A1, ALG1L2, EXO5,
RELL2, EIF4A1, DPF1, CELF1, CAPN13, LACC1, WSCD2, S1PR5, CGREF1, CACNA1I, L1CAM, ZNF26, PLK3, DACT1, SLC38A5, KBTBD3, SCTR, EFEMP2, FASTKD3, GRSF1, HNRNPA0, ITLN2, HSD17B3, HNRNPU, AJAP1,
ZKSCAN4, RPL7, CCDC7, C11orf98, GNMT, PLCD1, FAM110A, PHYHIP, STK36, ZNF304, CACYBP, MRPL24, BRIP1, CCDC172, SPAG1, CHST3, ANKRD45, PCSK4, UQCRFS1, GLTP, CCT5, NPM1, NIFK, ZNF250, C3orf52,
TASP1, ACBD6, HMGB1, ALDH4A1, C18orf54, PPIA, SYVN1, GLIS2, ATXN7L1, CADM2, GLO1, ZP3, ENPP1, PRMT8, CD109, MEF2C, EPM2A, MET, ATF3, EPHB1, OCIAD2, CLYBL, NOL10, SPATA2, MYPOP,
HSP90AB1, PPIP5K1, KANK2, FER, WWC1, PA2G4, STXBP4, NASP, HDGF, LIN7C, IRS2, ABRACL, MORN4, ZNF362, TWSG1, MTF2, PEX26, DOT1L, MLX, MRAP2, FAM20C, RPS2, TRIM32, NDUFAF8, MPV17,
PPM1K, COTL1, PHKA1, IRF6, TRMT1, AKAP6, CAMKK2, DR1, RTRAF, XRCC3, CD24, CDK5, ATP6V0D1, FAHD2B, NAT10, WDR86, MPHOSPH10, ARMC9, NOAZFP, CCDC85B, GPX1, FHL2, FEM1C, PKD1, HINT1,
GRID2, DMKN, IMP3, PARK7, SLC25A5, DHX36, PARP1, RPL21, NXPH1, MRPL4, SLC7A5, PSD3
